Organism: Homo sapiens
Source: Harmonizome dataset GEO Signatures of Differentially Expressed Genes for Gene Perturbations
Set type: gene perturbation
Association: gene-gene associations by differential expression of gene A following perturbation of gene B
Measurement: gene expression by microarray

Increased expression (234):
AACSP1, ACADSB, ACOX2, ADAM2, ADAMTSL2, ADH7, AGXT2, ALDH8A1, ALPG, ANKRD19P, ANKRD29, ANKRD45, AP2A2, APBB3, APOF, ARL16, ARL6IP1, ASZ1, ATF7, BAAT, BCL2L15, BIN1, BRWD1, BTBD2, BTG3,
C1S, C4orf54, CA2, CASC22, CCDC69, CD5L, CERS4, CFAP299, CHRM1, CLDN18, CNOT10, COMMD6, CSF2RB, CST3, CSTB, CSTF3-DT, CXCR6, CYSLTR2, DCAF12L2, DCAF17, DCD, DDX53, DIRC1, DNAJB5, DNAJC13,
DNAJC27-AS1, DNER, DPAGT1, DPP10-AS1, DQX1, DUOXA2, DYNC2I1, E2F4, ECHDC1, ECHDC2, EEF1B2, EFHB, EGFLAM-AS2, EPN2-IT1, FAM186B, FAM47C, FAM95A, FBLIM1, FBXL5, FBXL9P, FER1L6-AS1, FGD4, FKBP2, FLJ44896, FMOD,
FOLR3, FOXI1, FOXN3-AS2, GIMAP4, GK5, GNG13, GP9, GRAMD1B, GRID1-AS1, GSPT2, GSTA4, GUCA2A, GUSBP2, H1-10-AS1, H2AJ, HABP2, HMGCS2, HNRNPU, HOXB9, HSD17B7P2, IAH1, IGFL1, IGFL2, IGHE, IL20,
IL32, KARS1, KCNV2, KERA, KIR3DL3, KLF9, KRT16, KRT36, KRT6A, KRT78, KRTAP3-3, KRTDAP, LARS2, LASP1, LGR4, LILRB3, LINC00708, LINC00865, LINC01512, LINC02877, LOC100127886, LOC100129175, LOC100131347, LOC100132025, LOC100506851,
LOC100507281, LOC100507600, LOC101927274, LOC101928052, LOC283516, LOC284933, LOC414300, LOC497256, LTA, LUZP1, MACROD2-AS1, MAGEE2, MED17, MFN1, MGC4859, MIR663AHG, MMP7, MROH2A, MVP, MYOM1, NAA25, NAALADL2-AS3, NBEAP1, NDUFA12, NDUFA2,
NDUFS4, NEFH, NLRP2, NOX1, NPTN, NPY1R, NSUN2, NT5M, NUDT22, NXPH4, OMG, OPN4, OVOL2, OXT, PCDHGA4, PCDHGB6, PCNX1, PDLIM4, PKD2L1, PLP2, PPP1R8, PROK1, PTDSS1, PTGDR, PTPDC1,
PTS, PVR, RASSF9, RAVER1, RHCE, RNASEH2B, RNF175, RNPC3, RPS3, RTP4, RWDD3, SCAF8, SELENOF, SERPINB9P1, SLC16A2, SLC25A34, SLC44A3-AS1, SLF2, SMAD1-AS2, SMARCE1, SMG5, SMIM12, SMYD3, SPART-AS1, SPATA33,
SPDYA, SPPL2C, SSPOP, STMP1, SYNPO, TAGLN, TALDO1, TBC1D12, TBR1, TENT5D, TGM1, TMEM272, TMSB10, TMTC3, TNF, TNFRSF10A, TNFRSF9, TNNC2, TPRKB, TRAFD1, TRD, TRIM64EP, TTLL6, TUBA4A, TUBAL3,
TXLNB, TXNRD2, UCP1, USP31, XBP1, ZCWPW2, ZNF280D, ZNF491, ZRANB1

Decreased expression (221):
RPS4X, BICRA, FRYL, DUSP13B, LOC100131510, MALRD1, LOC100129112, RSPO4, GTF3C6, FRMD1, HNRNPA0, LOC146795, BDH2, DEFB119, MIR4500HG, LYN, SMNP, ATP5MC3, CTCFL, TAFA4, LINC00879, MOK, LRRK2, NTPCR, AGPAT4-IT1,
WIPF3, LINC01097, SSTR1, GCC1, SPINK4, H2BC1, LOC101927870, NAV2-IT1, COASY, ENPP6, LMNB1, DEFB123, LINC02145, LOC100128653, BPIFB2, OR13C4, FBXL7, UBQLN3, H2BC5, LOC100287877, GLRA3, WRAP73, COLEC10, LOC101928161, FBXL12,
ULBP3, ZNF713, KIF24, SHARPIN, MAD1L1, AQP5, NPVF, VTI1B, LINC00479, TIMM22, LINC00525, SH2D6, TFAP2A-AS1, LOC401324, LOC101928809, TCEANC2, LINC00298, RNASEH2C, MAP3K15, PDE6C, CYP2R1, LOC646241, CLTC, FBXO43, DEFB132,
LINC02873, DOCK11, HTN1, CMTM8, OR12D3, MUC16, TOP2B, SRD5A3-AS1, SLC25A3, CASP14, ENTREP3, PRDX2, ZNF641, PAK6-AS1, N4BP3, LOC729866, SLC9A8, SSX7, SLC7A6OS, CNMD, LINC01426, LOC101928460, TREM2, ICOS, CD37,
PRR7-AS1, PTK2, SLC10A4, MRPS35, MAGEA3, SLC6A5, DRC5, ANAPC13, RGS2, DCAF12L1, TERB1, LRRC37B, PHB1, SRP72, LOC440602, DTD2, LECT2, F2RL3, CCNQ, LINC00294, OLFM4, NDUFV2, SMR3A, SLC13A1, MCEE,
LPAR6, RAB26, CNGA3, CTBP1-AS, FHL2, PYDC1, MYOD1, PPEF2, CST13P, GNAT3, VMA21, PCK1, ATG12, PIANP, BRF1, HERC2P3, PLA2G4A, PXN-AS1, SIRPB2, LDHC, KIF28P, LOC440864, ALDH1A1, LINC00488, UTP3,
ACOT12, KRTAP19-1, EMG1, SIAH3, STPG2, GAPDHP62, RAP1B, CPA3, MYOM3, NRG3, SLC25A6, SPIRE1, ZNF711, LINC01180, EFHC2, CYP8B1, SLC35F1, EEF1AKMT1, TSBP1, NOS1AP, SPRED3, NME4, ERCC1, PRDX4, BARX2,
RPAIN, ECI2, RSPO3, SESTD1, CTBP1, TRIP10, MRPS23, OR5P2, OR6B1, ACOT8, PHKB, PHF2P1, APRT, SLC44A5, CDKN2B-AS1, EOGT, MIRLET7D, LOC101927450, PRO1804, MUSTN1, SPCS3, PTCD1, MDH2, ELP4, MRTFB,
SEMA3E, GPR75, PM20D1, DESI1, UBL4B, EMB, DPCD, UCN2, METAP2, SLIRP, LOC101928418, SLC2A1-DT, CHRNA4, RAB28, OCRL, RAD21L1, SDHD, CLEC4M, SELENOO, LIN28A, APOC1

Gene set: MEK_INHIBITION_GDS5029_279_human_SW480 KRAS-mutant colorectal cancer cell line - 16hours
Study: GDS5029
Link: http://www.ncbi.nlm.nih.gov/geo/query/acc.cgi?acc=GDS5029
